# CPC006 HA1E 24H-bml-259-80.0

Organism: Homo sapiens
Source: Enrichr library LINCS L1000 Chem Pert
Set type: genes differentially expressed after treatment with a drug or compound
Resource: https://clue.io/

Up-regulated or higher (22):
- PGAM1 (phosphoglycerate mutase 1)
- CRY2 (cryptochrome circadian regulator 2)
- KCNK5 (potassium two pore domain channel subfamily K member 5)
- SPINK2 (serine peptidase inhibitor Kazal type 2)
- ALDH3A2 (aldehyde dehydrogenase 3 family member A2)
- HOOK2 (hook microtubule tethering protein 2)
- ETHE1 (ETHE1 persulfide dioxygenase)
- ZNF821 (zinc finger protein 821)
- ABHD6 (abhydrolase domain containing 6, acylglycerol lipase)
- HIC2 (HIC ZBTB transcriptional repressor 2)
- BTBD7 (BTB domain containing 7)
- TCTA (T cell leukemia translocation altered)
- CYP1A2 (cytochrome P450 family 1 subfamily A member 2)
- FZR1 (fizzy and cell division cycle 20 related 1)
- CAPN6 (calpain 6)
- ITGB1BP1 (integrin subunit beta 1 binding protein 1)
- DECR2 (2,4-dienoyl-CoA reductase 2)
- CBFA2T2 (CBFA2/RUNX1 partner transcriptional co-repressor 2)
- INTS9 (integrator complex subunit 9)
- CYBB (cytochrome b-245 beta chain)
- H2BC5 (H2B clustered histone 5)
- PROM1 (prominin 1)

Down-regulated or lower (26):
ABCA5, ABCA6, ARHGAP25, ATXN10, BCKDK, BCL10, BCR, CARMIL1, CCHCR1, CDHR1, CEP72, CTF1, CYP2R1, DNAI2, DNAJC4, DPYD, ERLIN1, FCAR, GP2, GRK6, KXD1, RFC2, SLC19A4P, SYK, XBP1,
XK
